# CPC006 MCF7 24H-akt inhibitor iv-10.0

Organism: Homo sapiens
Source: Enrichr library LINCS L1000 Chem Pert
Set type: genes differentially expressed after treatment with a drug or compound
Resource: https://clue.io/

Up-regulated or higher (143):
ABI2, ACP1, ACTG1, ADAM11, ADAMTS7, ADCYAP1, ADH5, AK2, AKR1C3, ALG12, AMACR, ANP32A, AOX1, AP2S1, AP3S2, APBB2, APOBR, APOE, ARHGAP33, ARHGAP35, ARHGEF4, ARID4B, ARID5B, ASMTL, ASRGL1,
ATRAID, BHLHE40, BTF3P11, BUB1, C11orf71, C2CD2L, C2CD5, C5, CACNG4, CACNG5, CALU, CARMIL1, CAV2, CBLL1, CCDC106, CCDC144A, CCL25, CCR9, CDH10, CDH3, CDHR1, CEP76, CEP83, CFH, COL10A1,
COL2A1, COL8A2, COQ8A, COX16, CPD, CRCP, CRTC3, CRY2, CSF2RA, CTNNAL1, CXCR3, CYP2W1, DCAF10, DCAF11, DDR2, DDX18, DHRS7, DICER1, DNAH9, DNAJB4, DNMT3L, DRD2, DYNC2LI1, EDEM2, EI24,
EIF1AX, EN1, EPN2, ERLIN1, ESR1, ETV2, FAM50A, FERRY3, FOXC2, FOXF1, FOXRED2, GAPDH, GRID2, GRM5, HEMK1, HNF4G, HSD17B11, IGFBP1, IL4R, ITGB2, ITPR1, JPT2, JUN, LAP3, MAIP1,
PAX4, PGM1, PKLR, PLCE1, PLS1, PNP, POLR1HASP, PPARG, PPFIBP1, PRKAG2, PTK2B, RAD50, REEP5, RPA2, RPL18, RRP8, RSU1, SLC25A13, SLC27A3, SNCA, SORBS3, SYK, SYNGR3, TAF1A, TBC1D1,
TRIM13, UBE2C, UBQLN2, USP14, UTP14A, VWA7, WFDC8, XRCC4, ZNF783, ZNF839, ZNF84, ZNF93, ZNHIT1, ZNHIT3, ZNRF4, ZP2, ZPBP, ZRSR2

Down-regulated or lower (168):
GABPB1 ATP8B4 STAT5B TOR1A PKIG DAXX DUSP14 DBN1 GPRC5B ANKRD12 GNAS GML DYNLL1 ATP6V1D ACTB HPCA GUCY1A2 TGFBR2 DENND1B COPS5 IGF2R GMIP COPB2 CDHR5 CADM3
RPL39L ABHD2 FGF18 ELK4 ADAM3A HAMP FOLH1 CCNC DDR1 ADAM8 BABAM2 COL4A6 BRD3 WIPF2 CMA1 FRAT2 APPBP2 CACNG2 DLX4 ANKHD1 CDKL5 BTN3A1 ASTN1 ADGRE3 ARMC8
BBS10 PAK4 DUSP4 GNB3 LSR FXYD3 CD47 FGF2 GAS7 CENPA ADAM5 SACK1E EED ELF4 CXCL2 CDH18 H2AC4 CCL8 CD84 GPX7 DCAKD ARL1 C22orf31 GABPA CTAG2
FBRS C2CD2 RETREG1 DDOST DPY19L1 ASB8 IL1B CDKL3 GPM6A CYP1A1 GTF2A1 GRK3 MYL9 ITGB5 RAB31 KRTAP9-9 TRAM2 APBB2 APAF1 ATIC AMBRA1 DSP DTX3 COX5B DEGS1
H2AC6 CIAPIN1 GDF2 CADM4 SATB1 CLSTN1 COL5A1 CES3 MBTPS1 CNOT4 CHD3 CLDN18 ASB1 QTMAN LRRC41 EFNA4 OXCT1 WASF3 PHGDH GUCA2B ZC2HC1C DUSP3 PTPRC EFCAB14 DLGAP1
AMH ZDHHC6 KIFBP GFI1B NENF GPATCH3 AMD1 GPR161 CD86 EGFR FLJ11292 ASNS ACOT13 CDC16 TIMM17B BCAT1 CASK FRAT1 COCH BCAR3 FLAD1 CACNG1 LAGE3 ARAP3 APP
DNAJC1 PTPRK PRUNE1 GAP43 DHRS7B ANXA3 ALAD CRK FUT2 CYP2C9 PAFAH1B3 PLEKHJ1 GABRG2 ANKLE2 IKBKE BCL6 EXOC2 HNRNPC
